Organism: Homo sapiens
Source: Enrichr library LINCS L1000 Chem Pert
Set type: genes differentially expressed after treatment with a drug or compound
Resource: https://clue.io/

Up-regulated or higher (138):
ABCF2, ABRAXAS2, ACOX1, ACSBG2, ADAMTS7, ADAMTS8, ADAR, AKR1C2, ALAD, ALDH9A1, ALMS1, ANXA11, ANXA2, AOX1, APAF1, APBA1, APEH, APOA1, APOE, AR, ARFIP1, ARHGAP33, ARHGAP35, ARHGEF6, ARL4C,
ATP6V0A2, ATP9B, ATXN2L, AURKA, B2M, BTF3P11, C2CD2L, C5, C6orf120, CASP1, CCDC144A, CD58, CD93, CDK1, CDK13, CEP290, CEP72, CHMP4A, CHRDL1, COCH, COL1A1, COPS7B, COPS8, CPNE6, CTAGE1,
CUL5, CYP11A1, CYP2R1, DAP, DAPK1, DCLK1, DDX52, DHRS12, DKFZP434A062, DLEC1, DLGAP2, DMTN, DPF2, DRD1, ELK1, EN1, ETAA1, FBXL6, FBXO24, FERMT2, FYN, GABRA6, GADD45A, GDF11, GNAI3,
GNB5, GOLGA1, GOLGB1, GUCY1B1, HMOX2, HNRNPH2, HSPH1, IGHM, IGSF3, IL6ST, IMPG1, INPP5B, ISOC1, ITGB3, KAT2B, KCNA10, KCNA2, KIF15, LAP3, LOX, MAGEB2, MAP2K2, MBNL2, MCOLN1, MEIS3P1,
MTERF3, MTF2, MTMR7, NAXD, NBR1, NCR3, NPM1, NR0B2, NUP188, PGM1, PLS1, PNLIPRP2, PPP2R3B, PPP6R1, PRKCQ, PROS1, PSEN1, PTPRC, RAB3GAP2, RARB, RETREG2, ST3GAL6, TAF7L, TBC1D1, TCP10L3,
TEDC2, TGFBR2, TMEM97, TRIM2, UBE2C, VCAM1, ZNF492, ZNF586, ZNF813, ZNF816, ZNF839, ZP2, ZPBP

Down-regulated or lower (86):
- DNAH9 (dynein axonemal heavy chain 9)
- DMAC2L (distal membrane arm assembly component 2 like)
- MAPKAPK2 (MAPK activated protein kinase 2)
- ARIH2 (ariadne RBR E3 ubiquitin protein ligase 2)
- AHSG (alpha 2-HS glycoprotein)
- FOXI1 (forkhead box I1)
- EPHB1 (EPH receptor B1)
- ASGR1 (asialoglycoprotein receptor 1)
- EIF3M (eukaryotic translation initiation factor 3 subunit M)
- ATG9A (autophagy related 9A)
- PTPN1 (protein tyrosine phosphatase non-receptor type 1)
- AP3D1 (adaptor related protein complex 3 subunit delta 1)
- RFX5 (regulatory factor X5)
- ARL3 (ARF like GTPase 3)
- DNAI2 (dynein axonemal intermediate chain 2)
- GET1 (guided entry of tail-anchored proteins factor 1)
- AP1M2 (adaptor related protein complex 1 subunit mu 2)
- ABCF2 (ATP binding cassette subfamily F member 2)
- FAIM (Fas apoptotic inhibitory molecule)
- GAPDH (glyceraldehyde-3-phosphate dehydrogenase)
- GNPDA1 (glucosamine-6-phosphate deaminase 1)
- TSPAN3 (tetraspanin 3)
- SATB1 (SATB homeobox 1)
- FNDC3A (fibronectin type III domain containing 3A)
- FTSJ1 (FtsJ RNA 2'-O-methyltransferase 1)
- TOP2A (DNA topoisomerase II alpha)
- BCR (BCR activator of RhoGEF and GTPase)
- ELF5 (E74 like ETS transcription factor 5)
- JMJD6 (jumonji domain containing 6, arginine demethylase and lysine hydroxylase)
- NALF2 (NALCN channel auxiliary factor 2)
- DDX3X (DEAD-box helicase 3 X-linked)
- PYGL (glycogen phosphorylase L)
- BRD4 (bromodomain containing 4)
- CAPZB (capping actin protein of muscle Z-line subunit beta)
- SH3BP5 (SH3 domain binding protein 5)
- H3C8 (H3 clustered histone 8)
- PRKAR1B (protein kinase cAMP-dependent type I regulatory subunit beta)
- SFN (stratifin)
- DEGS1 (delta 4-desaturase, sphingolipid 1)
- GORASP2 (golgi reassembly stacking protein 2)
- KBTBD2 (kelch repeat and BTB domain containing 2)
- EIF4A1 (eukaryotic translation initiation factor 4A1)
- HRC (histidine rich calcium binding protein)
- ARID5B (AT-rich interaction domain 5B)
- FGA (fibrinogen alpha chain)
- CCHCR1 (coiled-coil alpha-helical rod protein 1)
- KNG1 (kininogen 1)
- ZNF493 (zinc finger protein 493)
- IDUA (alpha-L-iduronidase)
- ATP6V0E1 (ATPase H+ transporting V0 subunit e1)
- BAMBI (BMP and activin membrane bound inhibitor)
- TMCO1 (transmembrane and coiled-coil domains 1)
- CD28 (CD28 molecule)
- HOMER3 (homer scaffold protein 3)
- APAF1 (apoptotic peptidase activating factor 1)
- HILPDA (hypoxia inducible lipid droplet associated)
- ADM (adrenomedullin)
- CCDC25 (coiled-coil domain containing 25)
- CREB3L1 (cAMP responsive element binding protein 3 like 1)
- TUBB6 (tubulin beta 6 class V)
- HLA-DMA (major histocompatibility complex, class II, DM alpha)
- TP53BP1 (tumor protein p53 binding protein 1)
- ARL1 (ARF like GTPase 1)
- ZNF395 (zinc finger protein 395)
- CD320 (CD320 molecule)
- H2AC8 (H2A clustered histone 8)
- CYP2A7P1 (cytochrome P450 family 2 subfamily A member 7 pseudogene 1)
- HAVCR1 (hepatitis A virus cellular receptor 1)
- AIMP2 (aminoacyl tRNA synthetase complex interacting multifunctional protein 2)
- NUS1P3 (NUS1 pseudogene 3)
- BMP4 (bone morphogenetic protein 4)
- APC2 (APC regulator of Wnt signaling pathway 2)
- AMD1 (adenosylmethionine decarboxylase 1)
- GHITM (growth hormone inducible transmembrane protein)
- JPT2 (Jupiter microtubule associated homolog 2)
- ZNF10 (zinc finger protein 10)
- DTNA (dystrobrevin alpha)
- LYRM1 (LYR motif containing 1)
- RECK (reversion inducing cysteine rich protein with kazal motifs)
- TCERG1 (transcription elongation regulator 1)
- MAP7D3 (MAP7 domain containing 3)
- CISD1 (CDGSH iron sulfur domain 1)
- EPHA3 (EPH receptor A3)
- CASP3 (caspase 3)
- RPN1 (ribophorin I)
- CRB1 (crumbs cell polarity complex component 1)

Set: CPC007 HA1E 6H-vorinostat-10.0
